# ESR1 KD HUMAN GSE26298 CREEDSID GENE 479 DOWN

Organism: Homo sapiens
Source: ChEA3 benchmark signatures
Content: genes that go down after a single transcription factor is knocked out, knocked down or overexpressed (GEO study)

Genes (238):
RPS8, SELENOW, CUTA, HINT1, RPS6, PFDN5, PFKM, MUC1, RPS3, UBA52, H2AZ1, RPL34, RPL39, COX6C, RPS20, ATP5PB, NR4A2, CCDC47, HMGN3, ARMCX6, SEC11A, EEIG2, FBP1, ATP5ME, LGALS1,
RPL12, SLC6A14, FOS, RPL3, RPS14P3, ATP5MK, HLA-DRB5, RPS2, RPL32, PRR11, LGALS3, CSTA, SLC39A6, TMSB4X, LAMTOR4, ESR1, ATP5MC1, CD9, RPL35, UQCR10, HMCN1, PCNA, MT2A, EEF1B2, TMEM64,
ATP5PD, SNHG19, SNHG6, RPL22L1, PPA1, SLIRP, ATP5MG, CDKN3, BEX3, CYB5A, COPS9, NACA4P, NDUFC1, RPS25, RPS29, RPLP1, RPL13A, RPL26, ITGAE, COX7A2, RPL29, EIF3E, RPS11, LSM7, RPL9,
CKS1B, COX14, UBA2, RPL31, ERH, RPL8, SNRPD2, ADIPOR2, SPCS1, CMC2, TMEM258, IER3, NOTCH2NLA, UBE2C, UBE2T, SNRPE, BCAS3, RPS4X, SEM1, MT-ND4, POLR2J, TMSB10, GAPDH, TMEM14C, EGR1,
NPIPB5, MEA1, RPS14, MT-ND3, ATP5MC2, TUG1, RPL17, SEC61G, MT-CO2, REEP5, ROMO1, PRDX4, PSMA7, SELENOF, GTF2H2B, TFF3, COX6A1, HLA-DRB1, NDUFB2, PCLAF, NDUFA1, RPL36, NACA, THOC7, JAGN1,
RPL7, COX7B, RPS17, COXFA4, RPL7L1, CIAO2A, S100A16, NDUFA12, NFKBIA, GGH, RPS3A, CKS2, ATP5MC3, CRNDE, RPS21, UQCRH, SYPL1, SELENOT, MAD2L1, SNRPF, RAN, RPL6, ELOVL7, GFRA1, AUP1,
RPS13, WFDC21P, RPL37, ATP5F1E, TMEM106C, RPS12, RPS23, RPLP2, RPS26, MT-ATP6, RPS7, RPL23A, ID1, OSTC, NDUFB9, GPX4, RPL35A, RPL36A, UQCRQ, RPL4, RPLP0, PTTG1, RPS15, RRM2, RACK1,
NANS, RPL30, HMGB1, DCAF6, NPTN, PSMA6, RAB9A, RPL18AP3, KRT18, SNHG8, FEN1, OST4, SSR4, RPS24, RPS18, RPL23, TSPAN13, TBCA, RPA3, COX5B, HSPE1, RASEF, PTMAP5, VBP1, COX6B1,
LXN, PABPC3, RPL7A, TFF1, H4C3, TPD52L1, GSTM3, FAM162A, VPS28, RPL24, NDUFB1, EEF1G, UBB, RPS16, RPS27A, HSBP1, CFL1, DDX39A, RPS5, ID3, DYNLL1, DPY30, NDUFB11, TSTD1, RPL36AL,
SNRPG, NME1, NDUFA3, ZFAS1, NEDD8, MIF, YWHAG, NME1-NME2, ID2, UBL5, BOLA2, MRPS33, RPS15A
